Set: GSE133087 3 V 0 METFORMIN HUMAN
Species: Homo sapiens
Database: Enrichr library RummaGEO DrugPerturbations 2025
Study: GSE133087
Set type: genes differentially expressed after treatment with a drug or compound
Resource: https://rummageo.com/

Down-regulated or lower (12):
ABCA6 APOB EBF3 ELAPOR1 ESR1 GBA3 HSPA6 OPRM1 SCN7A SLC4A4 SST TRIM26
